Organism: Homo sapiens
Source: Harmonizome dataset Carcinogenome Chemical Perturbation Carcinogenicity Signatures
Set type: small molecule perturbation
Association: gene-small molecule perturbation associations by differential expression of gene following small molecule perturbation
Measurement: gene expression by L1000 assay

Increased expression (22):
- NOTCH1 (notch receptor 1)
- HERC6 (HECT and RLD domain containing E3 ubiquitin protein ligase family member 6)
- PPARG (peroxisome proliferator activated receptor gamma)
- NR1H2 (nuclear receptor subfamily 1 group H member 2)
- INPP4B (inositol polyphosphate-4-phosphatase type II B)
- ABCC5 (ATP binding cassette subfamily C member 5)
- STIMATE (STIM activating enhancer)
- TBPL1 (TATA-box binding protein like 1)
- ADO (2-aminoethanethiol dioxygenase)
- MAP7 (microtubule associated protein 7)
- IKBKE (inhibitor of nuclear factor kappa B kinase subunit epsilon)
- CDCA4 (cell division cycle associated 4)
- TIAM1 (TIAM Rac1 associated GEF 1)
- TBP (TATA-box binding protein)
- JADE2 (jade family PHD finger 2)
- CHMP6 (charged multivesicular body protein 6)
- MAST2 (microtubule associated serine/threonine kinase 2)
- MAPKAPK5 (MAPK activated protein kinase 5)
- FPGS (folylpolyglutamate synthase)
- SKIC8 (SKI8 subunit of superkiller complex)
- RSAD2 (radical S-adenosyl methionine domain containing 2)
- IFIT1 (interferon induced protein with tetratricopeptide repeats 1)

Decreased expression (18):
DHRS7, HSPB1, LDHD, CCNB2, PPP2R3C, SLC35F2, ITFG1, PKIG, SCAND1, RNF167, CCNB1, CCP110, PDHX, ALDH1A1, ST6GALNAC2, NDC80, SDF2, DNAJC15

Set: CRCGN008_HEPG2_24H:B09
2,4,5-trichlorophenoxyacetic acid 10.0 um perturbation at 24 h in HEPG2 (Carcinogenome)
